Organism: Homo sapiens
Source: Harmonizome dataset Tahoe Therapeutics Tahoe 100M Perturbation Atlas
Set type: drug perturbation
Association: gene-drug perturbation associations by differential expression of gene following drug perturbation
Measurement: gene expression by RNA-seq

Increased expression (100):
- FAT1 (FAT atypical cadherin 1)
- AHNAK (AHNAK nucleoprotein)
- CANX (calnexin)
- DSCAM (DS cell adhesion molecule)
- LDHA (lactate dehydrogenase A)
- IMMP2L (inner mitochondrial membrane peptidase subunit 2)
- MYH9 (myosin heavy chain 9)
- SCD (stearoyl-CoA desaturase)
- NPM1 (nucleophosmin 1)
- LRBA (LPS responsive beige-like anchor protein)
- ENO1 (enolase 1)
- PATJ (PATJ crumbs cell polarity complex component)
- HSP90AB1 (heat shock protein 90 alpha family class B member 1)
- NFAT5 (nuclear factor of activated T cells 5)
- CTNND1 (catenin delta 1)
- KDM4C (lysine demethylase 4C)
- RAD51B (RAD51 paralog B)
- PABPC1 (poly(A) binding protein cytoplasmic 1)
- ZNF638 (zinc finger protein 638)
- N4BP2L2 (NEDD4 binding protein 2 like 2)
- APP (amyloid beta precursor protein)
- ZCCHC7 (zinc finger CCHC-type containing 7)
- HDLBP (high density lipoprotein binding protein)
- MED13L (mediator complex subunit 13L)
- APLP2 (amyloid beta precursor like protein 2)
- EZR (ezrin)
- DSPP (dentin sialophosphoprotein)
- SERINC5 (serine incorporator 5)
- ANK3 (ankyrin 3)
- MCL1 (MCL1 apoptosis regulator, BCL2 family member)
- PHF3 (PHD finger protein 3)
- MYOF (myoferlin)
- NQO1 (NAD(P)H quinone dehydrogenase 1)
- AGAP1 (ArfGAP with GTPase domain, ankyrin repeat and PH domain 1)
- MACF1 (microtubule actin crosslinking factor 1)
- PRELID2 (PRELI domain containing 2)
- APBB2 (amyloid beta precursor protein binding family B member 2)
- ARL6IP1 (ARL6 interacting reticulophagy regulator 1)
- PGK1 (phosphoglycerate kinase 1)
- RERE (arginine-glutamic acid dipeptide repeats)
- EEF2 (eukaryotic translation elongation factor 2)
- LPP (LIM domain containing preferred translocation partner in lipoma)
- PRAG1 (PEAK1 related, kinase-activating pseudokinase 1)
- TBC1D22A (TBC1 domain family member 22A)
- TPM4 (tropomyosin 4)
- SRRM2 (serine/arginine repetitive matrix 2)
- PCBP2 (poly(rC) binding protein 2)
- SPTBN1 (spectrin beta, non-erythrocytic 1)
- TMTC2 (transmembrane O-mannosyltransferase targeting cadherins 2)
- PKM (pyruvate kinase M1/2)
- ANKRD17 (ankyrin repeat domain 17)
- CDC42BPA (CDC42 binding protein kinase alpha)
- FLNB (filamin B)
- JMJD1C (jumonji domain containing 1C)
- BPTF (bromodomain PHD finger transcription factor)
- YWHAZ (tyrosine 3-monooxygenase/tryptophan 5-monooxygenase activation protein zeta)
- MBD5 (methyl-CpG binding domain protein 5)
- ATM (ATM serine/threonine kinase)
- SDC4 (syndecan 4)
- ARHGAP5 (Rho GTPase activating protein 5)
- ASPH (aspartate beta-hydroxylase)
- ERRFI1 (ERBB receptor feedback inhibitor 1)
- MBNL1 (muscleblind like splicing regulator 1)
- HUWE1 (HECT, UBA and WWE domain containing E3 ubiquitin protein ligase 1)
- TRIP12 (thyroid hormone receptor interactor 12)
- ZBTB20 (zinc finger and BTB domain containing 20)
- TNRC6B (trinucleotide repeat containing adaptor 6B)
- SMYD3 (SET and MYND domain containing 3)
- DLG1 (discs large MAGUK scaffold protein 1)
- WWC2 (WW and C2 domain containing 2)
- ATRX (ATRX chromatin remodeler)
- ZFAND3 (zinc finger AN1-type containing 3)
- VCL (vinculin)
- BAZ2B (bromodomain adjacent to zinc finger domain 2B)
- SLC38A2 (solute carrier family 38 member 2)
- SPIDR (scaffold protein involved in DNA repair)
- CSNK1A1 (casein kinase 1 alpha 1)
- SLC2A3 (solute carrier family 2 member 3)
- HNRNPA2B1 (heterogeneous nuclear ribonucleoprotein A2/B1)
- TXNRD1 (thioredoxin reductase 1)
- HNRNPU (heterogeneous nuclear ribonucleoprotein U)
- CSDE1 (cold shock domain containing E1)
- ERBIN (erbb2 interacting protein)
- TENM3 (teneurin transmembrane protein 3)
- TBC1D5 (TBC1 domain family member 5)
- MYO9A (myosin IXA)
- SLCO1B3 (solute carrier organic anion transporter family member 1B3)
- BIRC6 (baculoviral IAP repeat containing 6)
- DNAJC5 (DnaJ heat shock protein family (Hsp40) member C5)
- PRRC2C (proline rich coiled-coil 2C)
- EHBP1 (EH domain binding protein 1)
- ARB2A (ARB2 cotranscriptional regulator A)
- UBE2E2 (ubiquitin conjugating enzyme E2 E2)
- EXOC4 (exocyst complex component 4)
- MSI2 (musashi RNA binding protein 2)
- C6orf62 (chromosome 6 open reading frame 62)
- SPDYA (speedy/RINGO cell cycle regulator family member A)
- TMF1 (TATA element modulatory factor 1)
- GOLGB1 (golgin B1)
- MATR3 (matrin 3)

Decreased expression (100):
GAPDH, HSP90AA1, GBE1, MT2A, HSP90B1, TPT1, PDIA3, PTMA, HSPA5, NDRG1, POTEF, RPS6, RPS8, HILPDA, FHIT, RPL34, TUBA1B, UBA6, EIF4A1, ERO1A, HELZ, RPLP2, HMGA1, AKAP12, WWOX,
RPS15, PRKRIP1, UBC, RPL32, RPL35A, PRDX2, RPL9, RPS21, B2M, ANKRD37, RNMT, RPS29, ACTG1, SRSF3, VDAC1, PFN1, PFKFB4, RPS23, BHLHE40, HMGB1, RPL28, TUBB4B, RPL8, RPLP0, RPL15,
RPS16, TMSB10, PA2G4, TTC21B, XRCC5, RAP1B, H2AZ1, YWHAB, CHCHD2, HELLS, RPS20, WDR45B, SEC24D, RPS24, RPS5, RPL7A, CDK2AP2, RPLP1, CTDSPL2, RBBP4, RPL5, RPS2, FAM117B, COXFA4, CCT4,
STMN1, PIK3C2A, CYB5R3, GHITM, RPL27, CAMTA1, FHIP1A, COQ10B, S100A9, UQCRQ, SESN2, MCM4, KIF2C, SEC61G, WSB1, TSC22D2, TNFRSF10D, RPS13, RPS17, ADM, PABPN1, VEGFA, PAFAH1B1, CHMP2B, RPS19

Gene set: Bestatin (hydrochloride)_HCT15
Bestatin (hydrochloride) perturbation in HCT15 cell line (Tahoe Therapeutics)
